Organism: Homo sapiens
Source: Harmonizome dataset LINCS L1000 CMAP Chemical Perturbation Consensus Signatures
Set type: small molecule perturbation
Association: gene-small molecule associations by differential expression of gene following small molecule perturbation
Measurement: gene expression by L1000 assay

Increased expression (223):
RPL32 SERTAD3 TRAF1 PIK3C2B WIF1 CDR1 PDK3 MCUR1 CBR3 ACSF2 MRE11 PIK3R3 ZMYM5 CA8 CCL22 MREG LAGE3 BDH2 MYLIP EOLA2 MTUS1 MAN2B2 DNAJC12 CASP6 H2AJ
BIRC3 GPR137B SLC16A10 EOLA1 PIK3IP1 SEPHS2 IL1R1 ALG13 MRFAP1L1 PLAG1 TRIM38 FYCO1 CPD ARHGEF3 ADCY6 ANKZF1 ETNK1 SCIN NEK9 TMEM140 FBLN5 PGRMC1 RAD51AP1 RPS10 WBP11
SCD EBI3 ZNF222 LIMS1 ALDH18A1 UPF3B MAGED2 PIGT H2BC15 IL21R STRA6 ATXN3 BRAF SLC17A5 RPS18 SLC30A1 MARCHF6 QPRT MYCT1 DOCK1 CTSC UBQLN2 ATXN1 PECR MMD
DAB2 ZNF587 OSMR HABP4 FMR1 CHRNA9 PCMT1 MINDY2 ADAMTS9 BCL9 IDS THBS3 DHX40 SLC39A8 SLC12A7 ZFYVE26 MFSD11 TMEM135 LRCH3 ADAM12 ELF5 BNIP3L CST6 PDCD6 SNX11
RAB21 CARMIL1 CTPS2 VKORC1 BCAP31 CPSF6 RAMP3 ASXL1 RFX5 CKS2 MXD4 PIGG PPP1R16B INVS SCCPDH USP9X ATP8B1 TIMM23 IFI44L DDX1 MRTFB MCM3AP IP6K2 FTO AREL1
ARMCX3 ICAM1 HSD17B7 MBTD1 MON1B DRAM1 LPAR1 DCP1A CRTAC1 SAP30 PODNL1 VSIG4 CROT ZFYVE21 ABCG1 TCIM RBBP7 ECH1 CEP112 REL CCZ1B FRMD4A CHN1 GAD1 CDK2
LRBA TBC1D15 HOXA5 TMEM243 HTR2B IFT22 NAT1 HFE PSMC4 SLC66A3 HMGCL FOXC1 HTR3A POLG2 EML4 GCC2 EEA1 DNM3 HLA-DMA IRGQ MAB21L1 FAM174B MED12 DUSP10 WDR19
TANK ANGEL2 TNIP2 TIMM17A SLC34A2 PEX13 DEPDC1B RARRES1 ASAH1 VPS13C MATN1 DHRS7 ANO10 PEG10 PLXNA3 ZNF8 H2BC3 GTF2H2B PSMD10 PPM1H ATXN2 FBXW12 WIPI1 UBA3 PAEP
CDK7 HOXB7 MAP3K12 ZNF652 ZMAT3 AGA IFI44 APOD DIP2A ZNF586 CD34 TOMM34 TNFRSF9 CPNE3 EFEMP1 DYNLT3 LPCAT3 DEPP1 RELB CTTN RAB5B ANKRD40 SERPINA5

Decreased expression (258):
CFL1 NLRP3 SERPINB2 APOBEC3A TLR8 CD33 SLC17A6 IL1RN NAA50 ZFP36 FRS3 AOAH DRD5 FGR MED20 FCN1 RASGRP2 SPRR3 FXYD6 BCL11A CCL23 KCNB1 SPRR1B GSTM2 FPR2
P2RY2 ESD ECSIT KCNJ6 KLF2 IFNA10 H2AX SELL ADAM5 MRPL4 KRT6A PADI4 TCF20 H1-10 CYRIA SNU13 GFRA4 CYP4F3 TADA2A STX11 XRCC6 GGA1 LRRC8D S100A6 ADRA1D
SCAMP5 SERBP1 TTC4 NCF1C TSPAN4 SERPINB5 ADCYAP1 CRYBG2 HBD CD1D RNF126 S100A8 ZNF787 KRT24 SRY S100A7 MBD3 ZNF185 S100A12 DYSF LILRB2 NR1I2 TMPRSS11E GSTM1 ADISSP
TCEAL2 MAP2K2 NUP133 ZNF835 SYNGR3 CYP7A1 FGF7 RAD23A IFNA4 ATP5F1D SRF RXRA MRGBP GMEB1 ZNF204P LILRA3 TREM1 EIF3F RAB25 PAK2 SLC39A2 ITGAX LIN28A ZNF692 DPAGT1
GADD45A HMBS RUSC2 VSNL1 PKP3 S100A9 BAAT CLTCL1 CDC34 NOC2L TSHR GALNT3 CLUH MNDA HBB CALCB GMEB2 PRKAR1B AAMP HK3 CALCR MAPK6 CYP4F11 TLK2 TOR4A
SIRPB1 SPRR1A CTNNBIP1 KRT6B BYSL CLCA4 CCND1 IL17A SLC26A4 RIPPLY3 CSDE1 IGLL1 LMNB2 KCNN2 MED22 MEST GNG3 MAST1 RANBP3 AP1M2 PTPRJ SHISAL1 RPL38 EHD1 PITPNM1
C11orf21 CBFA2T3 PHLDA2 SOX15 KCNK5 RRP9 SLC14A1 MSL1 ALKBH4 DGKI CYP3A43 BTBD2 FTH1 FPR1 PKP1 RAB27A KRT13 POTEKP SLC25A10 SYPL1 ATP8A2 SPRR2B ASB6 TSPAN32 ERLIN2
BSPRY DNAJC13 TTLL12 CST3 CXCR2 CA14 CAPN15 CRYBA2 EHBP1L1 CKAP4 ARPC1A ARMC6 PAK4 VENTX LMNA AGPAT1 PNPLA2 FLNA MUC6 IGFALS GGTLC2 AREG RTN3 DLG2 NID1
HNMT KLF4 ACTC1 LHCGR PITX1 IL24 FAM53B NLGN4X ATP5F1A EREG CDT1 CD300C SARS2 P2RY13 EIF3D CHRD EPHX2 PCSK2 IL1B ELAVL2 FOXRED2 GAST SYT13 LILRA2 CALY
PPAN RIC8A TUBA1C UBE2S PPP2CB TBR1 AP2M1 CD93 SPOUT1 SUN2 HTR2A GTPBP4 PARP8 BAHCC1 ANKRD34C ATG3 LILRA1 GPR35 MPO DOC2A CXXC1 SEPTIN9 DUOX2 CPSF1 DHX34
AZU1 GYPC COL4A1 LPA CCDC81 SLC25A22 MAPK14 SMC4

Gene list: BRD-K30292003
